Gene list: AC-95-TK81_0.1uM
Species: Homo sapiens
Database: Harmonizome dataset NIBR DRUG-seq U2OS MoA Box Gene Expression Profiles
Description: Dose=0.1uM, Climbazole, Cyp Enzyme Inducers;Antifungal targeting CYP3A4 (Novartis, 37907)
Link: https://pubchem.ncbi.nlm.nih.gov/compound/37907
Set type: drug perturbation
Association: gene-drug perturbation associations by differential expression of gene following drug perturbation
Measurement: gene expression by RNA-seq

Increased expression (21):
- MYL6 (myosin light chain 6)
- RPLP1 (ribosomal protein lateral stalk subunit P1)
- RPS28 (ribosomal protein S28)
- RPS11 (ribosomal protein S11)
- TNNT1 (troponin T1, slow skeletal type)
- RPS9 (ribosomal protein S9)
- LSM7 (LSM7 homolog, U6 small nuclear RNA and mRNA degradation associated)
- COX8A (cytochrome c oxidase subunit 8A)
- SNRPA (small nuclear ribonucleoprotein polypeptide A)
- TIMM44 (translocase of inner mitochondrial membrane 44)
- RPL18 (ribosomal protein L18)
- SELENOM (selenoprotein M)
- NDUFB7 (NADH:ubiquinone oxidoreductase subunit B7)
- HSPB1 (heat shock protein family B (small) member 1)
- TMEM200B (transmembrane protein 200B)
- LGALS3BP (galectin 3 binding protein)
- FAM50A (family with sequence similarity 50 member A)
- CDC20 (cell division cycle 20)
- EIF6 (eukaryotic translation initiation factor 6)
- TAGLN (transgelin)
- PGP (phosphoglycolate phosphatase)

Decreased expression (21):
- ERO1A (endoplasmic reticulum oxidoreductase 1 alpha)
- CDC50A (cell division cycle 50 P4-ATPase accessory subunit A)
- NRAS (NRAS proto-oncogene, GTPase)
- MAP2K1 (mitogen-activated protein kinase kinase 1)
- TULP4 (TUB like protein 4)
- AKIRIN1 (akirin 1)
- NFIA (nuclear factor I A)
- MTMR2 (myotubularin related protein 2)
- EXOG (exo/endonuclease G)
- ZNF706 (zinc finger protein 706)
- CARD16 (caspase recruitment domain family member 16)
- SOD2 (superoxide dismutase 2)
- UFSP2 (UFM1 specific peptidase 2)
- BLVRA (biliverdin reductase A)
- ZFHX3 (zinc finger homeobox 3)
- SLC25A25 (solute carrier family 25 member 25)
- MEF2A (myocyte enhancer factor 2A)
- HINT3 (histidine triad nucleotide binding protein 3)
- LUC7L2 (LUC7 like 2, pre-mRNA splicing factor)
- GGCT (gamma-glutamylcyclotransferase)
- SMIM20 (small integral membrane protein 20)
